# Increased protein stabilization in HEK293T

Organism: Homo sapiens
Source: BioGRID ORCS
Library: Root library (Gu, 2023) (CRISPRn, knockout, Cas9)
Format: Pool, phenotype screen
Genes scored: 19024
Analysis: MaGeCK
Hit criterion: Score.1 (MAGeCK pos score) < 0.0002 AND Score.2 (p-Value) < 0.05 AND Score.3 (Log2FC) > 0.5
Study: Gu X (2023), PMID 37616343

A FACS-based genome-wide CRISPR/Cas9 screen was carried out in HEK-293T cells stably expressing a global protein stability (GPS) reporter for FosB in order to identify genes whose disruption stabilized FosB.

Hits (44):
- MIDN (midnolin): MAGeCK pos score 5.99e-13
- NELFB (negative elongation factor complex member B): MAGeCK pos score 1.84e-09
- FOSB (FosB proto-oncogene, AP-1 transcription factor subunit): MAGeCK pos score 2.82e-09
- METTL3 (methyltransferase 3, N6-adenosine-methyltransferase complex catalytic subunit): MAGeCK pos score 3.76e-09
- BRD4 (bromodomain containing 4): MAGeCK pos score 1.12e-08
- DBR1 (debranching RNA lariats 1): MAGeCK pos score 3.74e-08
- NELFCD (negative elongation factor complex member C/D): MAGeCK pos score 1.19e-07
- COP1 (COP1 E3 ubiquitin ligase): MAGeCK pos score 1.3e-06
- XRN1 (5'-3' exoribonuclease 1): MAGeCK pos score 1.42e-06
- ITGA6 (integrin subunit alpha 6): MAGeCK pos score 3.61e-06
- EEF2 (eukaryotic translation elongation factor 2): MAGeCK pos score 4.95e-06
- NELFE (negative elongation factor complex member E): MAGeCK pos score 7.51e-06
- DET1 (DET1 partner of COP1 E3 ubiquitin ligase): MAGeCK pos score 9.52e-06
- LRRC40 (leucine rich repeat containing 40): MAGeCK pos score 1.2e-05
- ZMYND11 (zinc finger MYND-type containing 11): MAGeCK pos score 1.43e-05
- CCT3 (chaperonin containing TCP1 subunit 3): MAGeCK pos score 1.47e-05
- MSTO1 (misato mitochondrial distribution and morphology regulator 1): MAGeCK pos score 1.67e-05
- TNPO3 (transportin 3): MAGeCK pos score 1.76e-05
- GHR (growth hormone receptor): MAGeCK pos score 2.04e-05
- AARS1 (alanyl-tRNA synthetase 1): MAGeCK pos score 2.16e-05
- VIRMA (vir like m6A methyltransferase associated): MAGeCK pos score 2.32e-05
- BEND7 (BEN domain containing 7): MAGeCK pos score 3.61e-05
- CCT5 (chaperonin containing TCP1 subunit 5): MAGeCK pos score 4.4e-05
- KPNA2 (karyopherin subunit alpha 2): MAGeCK pos score 4.98e-05
- YARS1 (tyrosyl-tRNA synthetase 1): MAGeCK pos score 5.13e-05
- KRCC1 (lysine rich coiled-coil 1): MAGeCK pos score 5.88e-05
- MRPS21 (mitochondrial ribosomal protein S21): MAGeCK pos score 6.71e-05
- DOCK3 (dedicator of cytokinesis 3): MAGeCK pos score 7.82e-05
- NELFA (negative elongation factor complex member A): MAGeCK pos score 8.36e-05
- CSNK1A1L (casein kinase 1 alpha 1 like): MAGeCK pos score 8.78e-05
- KARS1 (lysyl-tRNA synthetase 1): MAGeCK pos score 0.000101
- HSDL1 (hydroxysteroid dehydrogenase like 1): MAGeCK pos score 0.000102
- INO80D (INO80 complex subunit D): MAGeCK pos score 0.000114
- RCE1 (Ras converting CAAX endopeptidase 1): MAGeCK pos score 0.000116
- NDUFS7 (NADH:ubiquinone oxidoreductase core subunit S7): MAGeCK pos score 0.000135
- EIF5A (eukaryotic translation initiation factor 5A): MAGeCK pos score 0.000137
- TBCB (tubulin folding cofactor B): MAGeCK pos score 0.000138
- SIAH1 (siah E3 ubiquitin protein ligase 1): MAGeCK pos score 0.00014
- COASY (Coenzyme A synthase): MAGeCK pos score 0.000153
- ETF1 (eukaryotic translation termination factor 1): MAGeCK pos score 0.000159
- NDUFS2 (NADH:ubiquinone oxidoreductase core subunit S2): MAGeCK pos score 0.000167
- ZFTA (zinc finger translocation associated): MAGeCK pos score 0.000169
- ABHD6 (abhydrolase domain containing 6, acylglycerol lipase): MAGeCK pos score 0.000187
- PSMB7 (proteasome 20S subunit beta 7): MAGeCK pos score 0.000199

Cells: HEK293T (Embryonic Kidney Cell Line)
Setup: Timecourse, 9 Days
Phenotype: protein/peptide accumulation
